Organism: Homo sapiens
Source: Harmonizome dataset LINCS L1000 CMAP CRISPR Knockout Consensus Signatures
Set type: gene perturbation
Association: gene-gene associations by differential expression of gene A following perturbation of gene B
Measurement: gene expression by L1000 assay

Increased expression (250):
CA2 EIF5A DNAJA3 KRT14 HSPA1A S100A2 ADIRF KRT17 KRT7 SNAI2 FABP4 JCHAIN SLC38A1 TM4SF1 SERPINB5 CD40 TGFBI FIS1 ARNT2 G0S2 PERP AKR1B1 TACSTD2 CHAC1 HMGCS1
KRT5 CXCL10 TGFA IL1RN STC2 CDKN1A NEAT1 TBC1D9 GNG11 BLNK KRT6B GADD45A NIBAN1 ANXA1 CXCL12 CSTA DUSP5 ID1 PPIF PLAAT3 PEA15 HSD17B2 PSCA GABRP ASNS
UPP1 DDX21 KRT6A EMP1 COL14A1 PPP1R3C BEX4 KRT16 BICC1 CRYAB CPB1 PEG10 MET SPRR1B TAGLN2 CYP1B1 RHOD TFPI2 MCL1 TRIM29 POU2AF1 PLA2G4A S100A9 PLK2 DUSP7
DEFB1 SLC3A2 CXCL9 SERPINB2 EPHA2 CCL19 CEBPB PDGFC GAREM1 DHRS2 DSE AZGP1 HK2 HHEX DDX3X CHIC2 FADS3 SCPEP1 XIC HSPA6 CCNG2 ATP6V1C1 IL32 AMOTL2 CSRP2
SLC30A1 RRS1 JAG1 CRCT1 WTAP SQLE AREG CX3CR1 RAP2B PHLDA1 ITGA6 TYMP ABHD3 RIN2 LHFPL6 HSPB8 LYPD3 IFI16 PLAU STAP2 S100A8 LAMB3 CXCL11 SPRR1A TIMP1
SPRR3 GHITM CAV1 PRNP AKR1B10 SLC31A2 RTN4 SPINK1 IL7R PKP1 FXYD3 FST HMOX1 RND3 ALB IFIT3 SGCE PPL PLEKHM1 DOCK9 FRZB TMEM70 PDZK1IP1 GEM S100A10
KLK10 SCGB2A2 GPX1 STIP1 CASP8 SLC7A5 GPRC5A SCGB1D2 TMEM45A SH3BGRL3 FSCN1 SLC2A6 WARS1 GATM STK17A TGFB1 ELK3 CAVIN3 SFRP1 MYBL1 MIR22HG SQSTM1 MGLL EEF1A2 FN1
TSC22D2 ADIPOQ CYP4B1 SRC SUPV3L1 HSPA4 CORO1C SHC1 AMIGO2 SGK1 DSG3 DDA1 SOX9 TFRC MYO1B DGKA ZNF91 TUBA4A IER5 KRT13 TP63 CST6 IL18 ZBED2 MFAP5
ZNF395 PELI1 MAP1LC3B CDC37 ETS2 ARHGAP29 HSPH1 DYNLL1 PRSS3 RHCG IPO13 KRT15 RAB7A CNN3 RAB38 LAD1 ADO SMAD7 TRAM1 HCRT WBP11 CHST15 SLCO4A1 PLXND1 MSN
FZD2 NTRK2 SFRP4 ADH1B ATF3 TNS3 S100P MXRA5 C3 RRAD AKAP17A LY96 VPS4B TNFAIP2 DCN VAMP1 MT1E SLCO3A1 GPX3 CLTB BTG1 GINS4 ID3 MB RABGGTB

Decreased expression (249):
HS2ST1 ATP6V1D FBXO11 CHKB ALDOC SERPINB6 ENO2 TYRP1 RARRES1 ATP8A1 BCHE DLK1 GSTA4 BCL11A SFTPA2 HSDL2 MLPH PLA2G2A BMP4 DIRAS3 SYT1 BPHL EPCAM AGR2 DCXR
HMGB3 ANXA6 AMACR NQO2 RNF43 STEAP1 SPRED2 GLO1 ACSL5 GPM6A FAM30A AHI1 NEBL LXN ECI2 MAP2K6 ALOX5AP ITM2A MYB SELENBP1 DLGAP5 NME4 CAMK2N1 PBX1 SATB2
TFF1 TUBB2B NFAT5 EIF1AY MGAT4A PITX3 MLEC RCAN1 PCP4 FAR2 PCCA CXCL3 ABCC4 TIA1 ENC1 LRP4 SRPX EPN2 ASH2L GLB1L2 PLP1 PCYOX1L FLOT1 MARCKSL1 MRTFB
CMC2 TUBB2A MMP12 SPRY1 PCGF2 TMEM106C UQCR10 WFS1 EFNB2 COL1A2 CDH17 KIF20A CRYL1 KLHL23 NPY DEK MATN2 NEDD9 COG7 ABHD2 EPHB2 ACTG2 SLC47A1 SOSTDC1 DDHD2
IFITM1 RGS10 DDX11 PCSK1N KDM5D RNPS1 COLEC12 PIP5K1B HDDC2 KCNN2 LPP AKR7A2 ECHS1 ATP1A1 MACF1 SLC27A2 MPPED2 PHACTR1 MGP PTCH1 NUP133 CYP3A4 GREB1 BCL2A1 B3GNT1
ATXN1 MSRB2 IFITM2 NRN1 BCAS3 STON1 PGM3 EMX2 FCGBP SNCA SELENOP PCSK1 TMEM14A PITPNC1 SIDT2 CLDN3 RERE CFDP1 PROM1 SVIL PPP2R5C PRR15L RHOT1 LTBP1 PAN2
JPT2 CNN1 NIPSNAP1 MFHAS1 PDLIM3 PRL TFF3 PMEL WFDC1 DUSP2 KCNMB1 ZNF318 KRT20 FABP1 KDELR3 LAGE3 AQP4 ALDH1A2 RBL2 ARHGEF10 ACACA CACNB2 MEN1 DES IGFBP5
NDRG3 PCYOX1 FZD5 HADHA SERPINF1 BPIFA1 SLC5A6 ESD GLT8D1 CENPE TRAPPC4 MEG3 DMXL1 RAB15 CXCL1 HLA-F-AS1 PTPRD EPHA4 NR2F2 DIP2C LPCAT1 BABAM2 IFT52 ARID4A SMARCD2
TREM1 SIRT5 COBL CYP3A5 ICA1 SKP1 SCNN1A SLC44A4 HPF1 NUCKS1 TDO2 DNTT PSMD4 HBS1L VPS45 CREB3L1 GOLPH3L DHFR COL6A3 BACE2 NBAS ABAT ARL3 SFTPC MAP7
PRSS21 CDC42BPA KLF9 MIPEP GALNT11 PLCB1 PSMD10 ELAVL1 ACP6 GCA TYR LRIG1 SCML2 PDE4D MLF1 MYO5C F8 ABCG2 NR1D2 SLC39A8 MAOB CUL4B UBL3 COL3A1

Gene list: CCSER1
coiled-coil serine-rich protein 1.  (NCBI Entrez Gene Database, 401145)
Link: https://ncbi.nlm.nih.gov/gene/401145
